Salicylic acid_COLO 205
Homo sapiens, Harmonizome dataset Tahoe Therapeutics Tahoe 100M Perturbation Atlas

Salicylic acid perturbation in COLO 205 cell line (Tahoe Therapeutics)

Set type: drug perturbation
Association: gene-drug perturbation associations by differential expression of gene following drug perturbation
Measurement: gene expression by RNA-seq

Increased expression (100):
LMO7, DNAJC15, CYP3A5, LRCH1, SMAD3, INTS6, SPTBN1, MBNL2, HSP90B1, BTBD9, SHB, FNDC3B, DSCAM, SIPA1L2, SLC2A1, VEGFA, ERN1, HCN1, YAP1, RNF43, AKAP13, GBE1, ATXN1, MAN1A1, DSPP,
MGAT5, ARHGAP32, FNDC3A, TOX3, CEMIP2, DNAJC3, EFNB2, SNTB1, B4GALT5, AFF1, DIP2B, ZSWIM6, HIVEP2, VMP1, EGLN3, HKDC1, ABHD2, MLPH, TCF7L2, CTNNA1, CEMIP, CNOT1, FAT1, PDZD8, RFFL,
LURAP1L, SH3PXD2A, ENOX1, PRELID2, ASPH, CATSPERB, SEC24D, ERO1A, MCTP2, SEMA4B, UTY, CCNL1, NCOA3, ZNF638, SORBS1, NRIP1, SLK, USP9X, APLP2, KYNU, UBR5, TMTC2, UBE2H, IFNGR1, MYH9,
UBR2, MYO1E, DUSP10, AHNAK, DST, PTBP3, PDLIM5, COG6, EHF, UTRN, HYOU1, KIF16B, PLSCR2, EIF4G2, PPP1R15A, SEC61A1, SEC23B, SUCO, LNPEP, PRSS22, TNFRSF10B, GULP1, CADPS2, ACSL5, SEPTIN9

Decreased expression (100):
TPT1, PTMA, B2M, EPSTI1, LYZ, HLA-B, IFI6, ZMYND8, GAPDH, LCN2, STAT1, XAF1, FTL, RPL35A, ACTG1, SP100, TMSB10, PLA2G2A, PERP, RPL34, RPL7L1, NPSR1, IFIT3, RIGI, LOC102724023,
IFI27, SLC38A1, EIF2AK2, C6orf132, HSP90AA1, EGR1, PARP14, MUC20, RPS6, TM4SF1, EIF1, S100A6, MX2, RPL23, MX1, RPL37A, GCC2, EPCAM, MPHOSPH8, SQSTM1, HLA-C, RPL31, IFITM3, TJP1, RAB7A,
RRBP1, HLA-E, RPL19, RPS8, KPNB1, PMP22, VCL, HLA-A, SSH2, VDAC1, MT2A, NT5C3A, ZNFX1, RPS19, RPLP1, WSB1, TPM4, YWHAB, RABGAP1L, AREG, RPS24, ISG15, HMGB1, PABPC1, ABCA1,
RPL12, RPL11, TRIM56, CMPK1, RPS3, RPLP0, TFRC, BCL2L1, TNFSF10, RPL26, RPL9, RPL37, UBE2B, CHST11, STAT3, OAS2, RPLP2, NCOA7, PRRC2C, IFIH1, RHOBTB3, CSTB, STS, HSH2D, RPL30
